Screen: Decreased resistance to drug in CH12F3, Irinotecan 1.25 µM
Species: Mus musculus
Database: BioGRID ORCS
Description: The authors combined chemical screens using 36 DNA-damaging compounds with targeted CRISPR knockout screens focused on 414 DNA repair genes in the mouse CH12F3 lymphoma cell line.
Cells: CH12F3 (Lymphoma Cell Line)
Setup: Drug Exposure, 12 Days, Irinotecan 1.25 µM
Phenotype: response to chemicals
Library: CRISPRn targeted mouse library (Liu, 2020) (CRISPRn, knockout, Cas9)
Format: Pool, negative selection
Genes scored: 566
Analysis: MaGeCK
Hit criterion: Score.1 (p-Value) < 0.05 AND Score.2 (FDR) < 0.05
Study: Liu X (2020), PMID 32355287

Hits (66):
- Fancg (Fanconi anemia, complementation group G): p-Value 4.96e-06
- Fancc (Fanconi anemia, complementation group C): p-Value 4.96e-06
- Fancb (Fanconi anemia, complementation group B): p-Value 4.96e-06
- Fanca (Fanconi anemia, complementation group A): p-Value 4.96e-06
- Sfr1 (SWI5 dependent recombination repair 1): p-Value 4.96e-06
- Mcm8 (minichromosome maintenance 8 homologous recombination repair factor): p-Value 4.96e-06
- Mcm9 (minichromosome maintenance 9 homologous recombination repair factor): p-Value 4.96e-06
- Tdp1 (tyrosyl-DNA phosphodiesterase 1): p-Value 4.96e-06
- Fanci (Fanconi anemia, complementation group I): p-Value 4.96e-06
- Rad54l (RAD54 like (S. cerevisiae)): p-Value 4.96e-06
- Parp1 (poly (ADP-ribose) polymerase family, member 1): p-Value 4.96e-06
- Recql5 (RecQ protein-like 5): p-Value 4.47e-05
- Hmgb1 (high mobility group box 1): p-Value 0.000144
- Helq (helicase, POLQ-like): p-Value 0.000213
- Tbca (tubulin cofactor A): p-Value 0.000253
- Lig4 (ligase IV, DNA, ATP-dependent): p-Value 0.000253
- Tfrc (transferrin receptor): p-Value 0.000263
- Palb2 (partner and localizer of BRCA2): p-Value 0.000263
- Ube2t (ubiquitin-conjugating enzyme E2T): p-Value 0.000372
- Xrcc3 (X-ray repair complementing 3): p-Value 0.000452
- Tonsl (tonsoku-like, DNA repair protein): p-Value 0.000452
- Mtor (mechanistic target of rapamycin kinase): p-Value 0.000452
- Rbbp8 (retinoblastoma binding protein 8, endonuclease): p-Value 0.000462
- Fancd2 (Fanconi anemia, complementation group D2): p-Value 0.000481
- Pcna (proliferating cell nuclear antigen): p-Value 0.000501
- Rad18 (RAD18 E3 ubiquitin protein ligase): p-Value 0.000521
- Swi5 (SWI5 recombination repair homolog (yeast)): p-Value 0.000581
- Exo1 (exonuclease 1): p-Value 0.000601
- Mrpl4 (mitochondrial ribosomal protein L4): p-Value 0.00061
- Swsap1 (SWIM type zinc finger 7 associated protein 1): p-Value 0.00066
- Fancl (Fanconi anemia, complementation group L): p-Value 0.00072
- Faap100 (Fanconi anemia core complex associated protein 100): p-Value 0.00072
- Uhrf1 (ubiquitin-like, containing PHD and RING finger domains, 1): p-Value 0.00072
- Xrcc1 (X-ray repair complementing 1): p-Value 0.000769
- Smarca5 (SNF2 related chromatin remodeling ATPase 5): p-Value 0.000779
- Slx1b (structure-specific endonuclease subunit SLX1B): p-Value 0.000789
- Pold1 (polymerase (DNA directed), delta 1, catalytic subunit): p-Value 0.000859
- Rpa1 (replication protein A1): p-Value 0.000898
- Babam1 (BRISC and BRCA1 A complex member 1): p-Value 0.000918
- Brcc3 (BRCA1/BRCA2-containing complex, subunit 3): p-Value 0.00106
- Rnf168 (ring finger protein 168): p-Value 0.00117
- Atm (ataxia telangiectasia mutated): p-Value 0.00117
- Supt6 (SPT6, histone chaperone and transcription elongation factor): p-Value 0.0012
- Ddb1 (damage specific DNA binding protein 1): p-Value 0.00123
- Esco2 (establishment of sister chromatid cohesion N-acetyltransferase 2): p-Value 0.00128
- Fancm (Fanconi anemia, complementation group M): p-Value 0.0013
- Esco1 (establishment of sister chromatid cohesion N-acetyltransferase 1): p-Value 0.00168
- Mdc1 (mediator of DNA damage checkpoint 1): p-Value 0.00168
- Cenps (centromere protein S): p-Value 0.00191
- Dmap1 (DNA methyltransferase 1-associated protein 1): p-Value 0.00192
- Mad2l2 (MAD2 mitotic arrest deficient-like 2): p-Value 0.00205
- Cdca5 (cell division cycle associated 5): p-Value 0.00208
- Actl6a (actin-like 6A): p-Value 0.00221
- Uimc1 (ubiquitin interaction motif containing 1): p-Value 0.00276
- Nthl1 (nth (endonuclease III)-like 1 (E.coli)): p-Value 0.00331
- Smc3 (structural maintenance of chromosomes 3): p-Value 0.00402
- Smc6 (structural maintenance of chromosomes 6): p-Value 0.00409
- Eme1 (essential meiotic structure-specific endonuclease 1): p-Value 0.00433
- Mms22l (MMS22-like, DNA repair protein): p-Value 0.00449
- Pnkp (polynucleotide kinase 3'- phosphatase): p-Value 0.00501
- Rad51ap1 (RAD51 associated protein 1): p-Value 0.00509
- Pole2 (polymerase (DNA directed), epsilon 2 (p59 subunit)): p-Value 0.00513
- Ruvbl1 (RuvB-like AAA ATPase 1): p-Value 0.00527
- Rad51d (RAD51 paralog D): p-Value 0.0053
- Mus81 (MUS81 structure-specific endonuclease subunit): p-Value 0.00537
- Faap24 (Fanconi anemia core complex associated protein 24): p-Value 0.0054
